PTPN18
Homo sapiens, Harmonizome dataset CM4AI KOLF21J CRISPRi Gene Perturbation Atlas

protein tyrosine phosphatase, non-receptor type 18 (brain-derived). The protein encoded by this gene is a member of the protein tyrosine phosphatase (PTP) family. PTPs are known to be signaling molecules that regulate a variety of cellular processes including cell growth, differentiation, the mitotic cycle, and oncogenic transformation. This PTP contains a PEST motif, which often serves as a protein-protein interaction domain, and may be related to protein intracellular half-live. This protein can differentially dephosphorylate autophosphorylated tyrosine kinases that are overexpressed in tumor tissues, and it appears to regulate HER2, a member of the epidermal growth factor receptor family of receptor tyrosine kinases. Two transcript variants encoding different isoforms have been found for this gene. [provided by RefSeq, Nov 2008] (NCBI Entrez Gene Database, 26469)

Set type: gene perturbation
Association: gene-gene perturbation associations by differential expression of gene A following perturbation of gene B
Measurement: gene expression by RNA-seq

Increased expression (264):
ENPP6, ZFP57, TNK1, HYAL4, TBX15, TNFSF15, SIRPB1, DRICH1, WTAP, VSTM2A, UCP1, PAX6, FGL1, TRIM15, PGAM4, MYBPHL, TXLNB, HTR6, CHADL, DNAJC5B, SLC5A1, NPAP1, FAM180A, MAGEB10, ROBO4,
NANOS2, FETUB, SULT1A4, LILRB3, SPINK13, MISP, SLC44A4, CRYGN, BHMT2, CORO6, CPLX4, SPACA5, OIT3, LOC105378220, ITIH2, GNRH2, WNT8B, FOXJ1, XCL1, RFPL3, PTGFR, HAS1, TPSD1, NCKAP1L, NOTUM,
LCN12, UBA7, GLRA3, DNAAF19, PRDM1, CIMIP7, GIPC3, ARX, KY, TMIGD1, FMO3, SLC2A2, WDR64, BDKRB1, ABCA8, TRPA1, SDR16C5, ERVW-1, GNGT2, PHF24, RAMACL, H4C14, H3C14, CFAP73, IQCN,
TEX13D, DEPP1, MYOCOS, CCDC9B, CYRIB, H2BC1, DYNAP, NPIPB8, GDF7, MAGEB1, STAR, CD300LG, IZUMO4, OR2A1, PRB1, TBX20, USH1G, GUCA1C, KLHL34, HNF4A, VSX2, MEOX2, CYP3A4, OR2D3, ALG10B,
PRR18, KCNT1, MYH15, GZMM, TLR7, OVOL3, IL5, HAPLN2, SCRT1, CST11, HES2, OR56A3, UBQLNL, RTBDN, ERICH6B, ADAM2, LAIR1, NPFFR1, CDH10, POU2AF1, TBXA2R, URAD, LMOD3, TNN, EBLN1,
OR13A1, CSPG4, CHRFAM7A, KCNC2, GBA3, CLEC7A, TP53AIP1, EBF3, SEMG1, LGALS14, NXNL1, TTC16, TEX12, SST, TCAP, RAB27B, SLC25A34, RIN1, OPTC, KCNA3, KCNA7, ADCY4, ARHGAP40, CNR2, ADRA2A,
PLCD4, CTSO, SPATA9, LRRC15, CHIT1, KCNV1, CRYBA1, TPPP3, NT5DC4, C7orf33, GSTA2, DLX2, PRSS33, FCN3, PRAP1, TGM3, PITX3, FGF16, AQP1, HIGD1C, TMEM86A, CD34, BIN2, AGBL4, GALP,
THEM5, RNF224, TPRX1, WFDC13, NPW, PLA2G10, TMEM213, ARSH, CLCNKB, AOC1, MRGPRX2, FGF7, VTCN1, EPO, TRPC3, LDB3, ITGB1, RND1, TTC5, RYR1, SOX12, CASR, CHRNA9, PPP1R12A, HIVEP3,
RAB25, CDC14B, WNT2B, POLR2K, POLR2F, SEMA6D, FLACC1, ICAM4, CARD11, SFRP2, TNS1, MYCL, PSMB8, ZDHHC7, PHPT1, POU5F2, ADH6, PNMA8C, RAB36, MPZL2, RPL3L, COX6B2, HPX, OR1F1, ZSCAN18,
CD37, KIAA0513, RHPN2, TULP3, GPI, SERPINB9, ICMT, DAB1, H3-3A, PKP4, SLC49A4, RPL7L1, EXOSC8, FAM131B, RAB19, POLR2A, NIBAN1, SNRPN, LMAN1, MMACHC, IPO5, GAREM1, XRN1, DNAH5, KLHL13,
ETV3, TMEM200C, MAPK7, ZNF620, TMEM8B, DAP3, KCNIP2, LCMT1, RIMS1, KATNBL1, DPYSL5, NRG2, SMIM10L2A, TMEM143

Decreased expression (115):
- CPEB1 (cytoplasmic polyadenylation element binding protein 1)
- RGS22 (regulator of G protein signaling 22)
- MROH9 (maestro heat like repeat family member 9)
- LEF1 (lymphoid enhancer binding factor 1)
- CRTC2 (CREB regulated transcription coactivator 2)
- FER1L5 (fer-1 like family member 5)
- EPS8L2 (EPS8 signaling adaptor L2)
- SULT2B1 (sulfotransferase family 2B member 1)
- ZKSCAN3 (zinc finger with KRAB and SCAN domains 3)
- ADM2 (adrenomedullin 2)
- PCDHB12 (protocadherin beta 12)
- MGARP (mitochondria localized glutamic acid rich protein)
- ADCY6 (adenylate cyclase 6)
- RUBCNL (rubicon like autophagy enhancer)
- TMEM215 (transmembrane protein 215)
- SPDYE2B (speedy/RINGO cell cycle regulator family member E2B)
- FAM3D (FAM3 metabolism regulating signaling molecule D)
- ST18 (ST18 C2H2C-type zinc finger transcription factor)
- CAPN11 (calpain 11)
- LRRC43 (leucine rich repeat containing 43)
- TMEM151A (transmembrane protein 151A)
- OXTR (oxytocin receptor)
- C9orf152 (chromosome 9 open reading frame 152)
- LYNX1 (Ly6/neurotoxin 1)
- LRRC10B (leucine rich repeat containing 10B)
- CRIP1 (cysteine rich protein 1)
- MYO16 (myosin XVI)
- KISS1R (KISS1 receptor)
- NME8 (NME/NM23 family member 8)
- TP53INP2 (tumor protein p53 inducible nuclear protein 2)
- FBLN7 (fibulin 7)
- R3HDML (R3H domain containing like)
- POTEI (POTE ankyrin domain family member I)
- PRB3 (proline rich protein BstNI subfamily 3)
- C5AR2 (complement C5a receptor 2)
- NPIPB7 (nuclear pore complex interacting protein family member B7)
- TSPAN16 (tetraspanin 16)
- RELN (reelin)
- SLC2A7 (solute carrier family 2 member 7)
- EPHA5 (EPH receptor A5)
- GSG1L (GSG1 like)
- ADGRD1 (adhesion G protein-coupled receptor D1)
- PLA2G2A (phospholipase A2 group IIA)
- LIME1 (Lck interacting transmembrane adaptor 1)
- KCNF1 (potassium voltage-gated channel modifier subfamily F member 1)
- SLC9A2 (solute carrier family 9 member A2)
- ANKRD33 (ankyrin repeat domain 33)
- NAP1L5 (nucleosome assembly protein 1 like 5)
- NR1I2 (nuclear receptor subfamily 1 group I member 2)
- C1orf87 (chromosome 1 open reading frame 87)
- C1QL1 (complement C1q like 1)
- THRAP3 (thyroid hormone receptor associated protein 3)
- EPS8L1 (EPS8 signaling adaptor L1)
- MYO5B (myosin VB)
- EML5 (EMAP like 5)
- SHARPIN (SHANK associated RH domain interactor)
- DENND4B (DENN domain containing 4B)
- HP1BP3 (heterochromatin protein 1 binding protein 3)
- ADO (2-aminoethanethiol dioxygenase)
- RAB37 (RAB37, member RAS oncogene family)
- UNC5CL (unc-5 family C-terminal like)
- ZSCAN22 (zinc finger and SCAN domain containing 22)
- EEIG1 (estrogen-induced osteoclastogenesis regulator 1)
- KAT7 (lysine acetyltransferase 7)
- ENKD1 (enkurin domain containing 1)
- UTP20 (UTP20 small subunit processome component)
- CIC (capicua transcriptional repressor)
- ATP12A (ATPase H+/K+ transporting non-gastric alpha2 subunit)
- SDHAF2 (succinate dehydrogenase complex assembly factor 2)
- POU3F4 (POU class 3 homeobox 4)
- CHGA (chromogranin A)
- UBXN1 (UBX domain protein 1)
- RBM43 (RNA binding motif protein 43)
- ZNF160 (zinc finger protein 160)
- POLK (DNA polymerase kappa)
- XKR5 (XK related 5)
- CLEC2L (C-type lectin domain family 2 member L)
- CLCN1 (chloride voltage-gated channel 1)
- GLIPR1L1 (GLIPR1 like 1)
- DNA2 (DNA replication helicase/nuclease 2)
- EIF2AK4 (eukaryotic translation initiation factor 2 alpha kinase 4)
- ABHD6 (abhydrolase domain containing 6, acylglycerol lipase)
- FOXP2 (forkhead box P2)
- ABLIM3 (actin binding LIM protein family member 3)
- METTL3 (methyltransferase 3, N6-adenosine-methyltransferase complex catalytic subunit)
- BTBD8 (BTB domain containing 8)
- RSPH14 (radial spoke head 14 homolog)
- TXNL1 (thioredoxin like 1)
- GCNT7 (glucosaminyl (N-acetyl) transferase family member 7)
- PHETA1 (PH domain containing endocytic trafficking adaptor 1)
- NELFE (negative elongation factor complex member E)
- TRIM69 (tripartite motif containing 69)
- HSD17B7 (hydroxysteroid 17-beta dehydrogenase 7)
- CYP7B1 (cytochrome P450 family 7 subfamily B member 1)
- SMIM29 (small integral membrane protein 29)
- SUZ12 (SUZ12 polycomb repressive complex 2 subunit)
- TMEM254 (transmembrane protein 254)
- STEAP2 (STEAP2 metalloreductase)
- ZCCHC10 (zinc finger CCHC-type containing 10)
- SV2C (synaptic vesicle glycoprotein 2C)
- TRIL (TLR4 interactor with leucine rich repeats)
- PCDHA9 (protocadherin alpha 9)
- VPS37D (VPS37D subunit of ESCRT-I)
- TFF3 (trefoil factor 3)
- ARHGEF37 (Rho guanine nucleotide exchange factor 37)
- TM6SF1 (transmembrane 6 superfamily member 1)
- SYTL1 (synaptotagmin like 1)
- PRP4K (pre-mRNA processing factor kinase PRP4K)
- GARS1 (glycyl-tRNA synthetase 1)
- CCDC71 (coiled-coil domain containing 71)
- MTX2 (metaxin 2)
- TOMM7 (translocase of outer mitochondrial membrane 7)
- AQP5 (aquaporin 5)
- GRAMD4 (GRAM domain containing 4)
- ADGRE5 (adhesion G protein-coupled receptor E5)
